Organism: Homo sapiens
Source: CM4AI KOLF21J CRISPRi Gene Perturbation Atlas, Harmonizome

Up-regulated genes (203):
NLRP9, B3GNT9, HCST, TNFRSF19, CAPN9, TLDC2, CFAP299, ZC3H11D, NUTM2A, NCF1, ATP1A4, RTBDN, ADRB3, USP3, SCIN, GZMM, CYBRD1, FBXO40, GDF10, PCSK5, SLC45A1, HHIPL2, FAM131C, AKR1D1, GNMT,
SFT2D1, FOSB, ACKR1, OR4D1, KMO, FAM209A, PWWP2B, CLCA1, NMD3, GJB4, CRHBP, DNAI1, TMPRSS11A, RNASE1, KCND1, PHAX, TAS1R1, ZNF772, GUCY2F, NPAT, AWAT1, LBHD1, GPR26, SPHK1, CSF1R,
ASB17, CTSS, ZNF569, CCL5, RTN4RL1, UBXN11, GPR78, FRMD7, NOX1, SDSL, NXF2B, TMEM106B, TTI2, LCN15, SPTB, MYH6, ABCA13, HTR4, RAG2, EFEMP1, C1QTNF1, LANCL3, DCDC2B, DSG1, TPH1,
ELF4, NRSN1, EXOC3L1, PSTPIP1, DDX18, WNT7B, IL6, RBM34, ANKMY2, TMIGD3, IL18R1, HLA-DQB2, HSPB6, CLNK, PPP3CB, FXYD7, DRC5, CFAP45, MYOM2, TARS3, CDH19, EMC4, SDR16C5, BTNL9, IRF8,
ADTRP, CPZ, SLC22A16, LOC124905976, RAB11FIP2, CCDC83, HNF1A, ARCN1, SLC8A3, IGFL4, TMEM45B, ASGR2, APOBEC4, DKK1, VMO1, ADIRF, ADAMTS18, TPPP2, FIGN, MORN5, GLRB, IL2RB, FZD1, KLK6, CYS1,
TTLL7, PGA5, CSNK2A3, EFCC1, EXTL1, CALM3, GATA1, PRSS51, HAPLN2, TIGD6, FAM240A, SPINT4, DLL4, ZPBP, SERPINB4, ODAD1, BCAS1, FREM3, CPLX1, TRAM2, NPNT, PPY, CARD6, MYLK2, SPMIP3,
NIT2, FAM186A, MCHR1, KNG1, SERPINA10, PIH1D1, ZNF445, FMO1, GAA, TMEM100, UNC45B, CSGALNACT1, H2BC1, SSTR5, LRRC8E, SMIM17, IL37, PTCD3, CRIP1, GALNTL5, FETUB, LEP, RSAD2, THSD8, SLC39A4,
CLEC20A, CFAP65, GDF6, HMX1, SPMIP2, DHRS9, CPB2, FMO2, OR51M1, GLRA3, KLHDC1, GMFG, CTC1, STAB1, SLC5A7, IQCN, C1orf162, SGK1, ENDOU, CCR6, COPS5, AVP, CMPK2, TMEM150B, BLNK,
CFAP184, SLC66A2, NETO1

Silenced gene: HERPUD1
